# MGS397 Human biceps male after 12wk resistance training 4h post acute exercise v unexercised GSE24235

Organism: Homo sapiens
Source: Enrichr library SysMyo Muscle Gene Sets
Set type: genes differentially expressed in disease samples or models against controls
Resource: http://sys-myo.rhcloud.com/

Up-regulated or higher (90):
ZG16, STXBP1, CCKAR, PLA2G15, CFAP276, OPN4, MNX1-AS1, EI24, NAT2, RP11-67C2.2, SCNN1B, SP7, RP11-54O7.3, LINC01180, PARP11, RP11-535A19.2, TAC3, SLC22A5, KCNG2, DRC12, NTSR2, DPY19L2P3, MC1R, LINC01304, FBXW9,
MKNK1-AS1, GAL3ST2, SPACA4, ATAD5, RP11-262H14.3, CIDECP1, TUBA8, BOLL, NXT1, OVGP1, RP11-736K20.5, YJEFN3, GSN-AS1, CRNN, SH3BGRL2, SLC29A4, CSH2, PRAP1, SAXO5, PAQR6, CLEC3A, CASP7, RN7SL832P, NXPH4, LINC02579,
CD83, RP11-57H14.4, GJA10, RP11-488L18.10, RP11-672L10.6, PYGB, RP3-486D24.1, TRIM61, PHGR1, NEU2, DCLK2, DUSP11, CLIP2, ZBTB12, GIPC3, HHIP-AS1, BOK, VAX2, WDR74, PRAMEF11, RP11-338N10.1, RP11-152N13.16, ZEB2, MT1G, IFNB1,
C16orf82, CLVS1, ITGA10, TSACC, SPAG8, RP5-1039K5.16, ARHGEF5, SLC2A1-DT, PLCB2, SALL4, CER1, CCDC102A, SETD1B, ZNF630, CTB-186H2.3

Study: GSE24235
